BRD-K30467307
Homo sapiens, Harmonizome dataset LINCS L1000 CMAP Chemical Perturbation Consensus Signatures

Set type: small molecule perturbation
Association: gene-small molecule associations by differential expression of gene following small molecule perturbation
Measurement: gene expression by L1000 assay

Increased expression (281):
YME1L1, CD19, CNOT4, PTDSS1, CACNA2D2, XAB2, KLK2, PAX5, KLK3, CADM3, GDI2, CD74, PHACTR1, XRCC3, TPTE, CDK5R1, TCL1A, BST2, SBNO1, CD37, SLC1A4, UQCRB, GAPVD1, SFMBT1, EVI5,
VPREB3, MSMB, STK3, LILRP2, QRSL1, CCP110, CD79B, WAC, NEFH, ZBTB7C, FGR, NRXN1, LIMD2, ANKRD26, HCK, VPS13B, SPI1, GABRA3, FOXA1, PVR, PHF24, NKX3-1, KANSL1L, SH3GL2, FCN1,
TRH, MS4A1, DYRK1B, DDX25, TBC1D9, HLA-DRB1, MYH15, GSTK1, IRAK4, FES, SPAM1, IGLL1, SWAP70, LRRC61, INTS8, KIAA0319, SEC61A2, LTK, MYT1L, FZD5, CD82, HMHB1, HTATIP2, ACTR8, SLFN12,
HLA-DPA1, MYOD1, TMEM127, RABGAP1, HLA-DRA, NEDD4L, NEK4, STX11, RRAD, ZHX2, KIF5C, DCX, ACP3, RNF17, TLL2, GNE, LILRA2, CES1, ASTN2, LILRB2, MAP3K9, TOM1, CD79A, ESM1, IL21R,
PAX9, PTGER1, PIEZO2, SMG6, ABI1, MYH3, CLIP2, SNAP91, MAP2K3, ZC3H3, IFI30, RPL7, SGK1, CDK5R2, DDX52, FMNL1, RFX1, CLSTN2, VPREB1, OSBPL10, TGM2, PARN, GMEB1, ESRRB, SLC16A3,
NPTN, TTN, DCLRE1C, C2CD5, PSTPIP2, CCL23, BANK1, CRISPLD2, SPTBN2, EIF2AK3, PDS5B, MTERF3, QTMAN, SPOCK1, GTPBP4, MIR124-1HG, SLC25A13, GRK6, NXPE3, CHM, REXO5, NEU2, KLHL41, S100A12, SGCA,
BCAT2, N4BP3, LILRB3, LAMP1, NELL1, PAGE4, CHD3, WDR91, P2RX3, CKM, ABLIM3, FPGS, BLK, XRCC1, SLC26A4, LIPC, SPAG1, GALNT14, CCDC88A, MTAP, NAA80, RHOB, OLFM1, DCAF15, HK3,
MCF2, RNF38, ACTL6B, IFT56, NUP98, DHPS, LSAMP, WFDC1, ADAM22, KLF2, JPH3, BICDL1, SLC17A6, SPR, MIA2, PTPN18, RARA, LIMK1, DLG4, TRAPPC6A, TCEAL4, UPF2, RAG2, NOL4, TNFRSF14,
AKAP12, TRPV4, TRAPPC9, CKAP2, GFRA1, KCND3, CHST15, CLEC2D, EIF4G3, GMIP, BCL7A, SCN1A, SCAMP2, BAHD1, ARHGDIG, MEGF9, EPHX1, SHB, MYBL1, ENO3, OPA3, FURIN, ZMYND10, SMAD7, SLC7A2,
SCAMP4, NRXN2, P2RY2, JAG2, TXLNG, LYPD3, KIN, DOK3, ALDH4A1, CDC40, GABRG2, NBN, LRIG1, EFHD2, HSPB8, SKI, EFEMP1, ZNF556, SERPINB9, CALM3, NSF, QDPR, KCND2, RAB3A, TDRD3,
SNX24, ITGA8, PSCA, NKX2-8, SV2B, MID1IP1, VAMP2, MYH8, CSNK1G1, TSPAN14, PDCD4, ARHGAP26, P2RX1, SERPINB10, CREM, ZFR2, ABCA3, ETNPPL, LUC7L2, NOL10, SH3BP2, PNPO, KAZALD1, ADCY1, PRKAA2,
GPR132, AFG3L2, ADH7, POLR1E, PTGES, ATXN1

Decreased expression (259):
PMM2, KRT9, HOXC11, MMP2, SNX29, GMPS, EEF1AKMT3, CCNL2, MMP1, HPGD, ACVR2B-AS1, HTR3A, DUSP12, FSCN1, SNRPA1, SUCLG1, PSMA7, NEAT1, AMT, CEP41, DDR2, HAUS5, WT1-AS, DEFA5, PDE1C,
EOLA2, TAF7, DAP, ING4, PELO, CD1A, NSMCE4A, SCN4A, GDPD3, RUBCNL, CSAD, UCKL1, SLC12A2, EOLA2-DT, HCCS, FLAD1, MMP3, HOPX, SH2B1, POLR3C, MCTS1, NDUFA6, CTDSP2, ZC3H7B, CDK4,
EN1, PTPRR, COQ9, NDUFAB1, RING1, EMC8, NELFCD, ATP5PO, RPLP0, LINC01260, SRSF6, KAT2A, IL1RAPL2, HAX1, CHRNA3, ADCY6, CFAP70, TP53TG1, HAT1, TMEM63A, POP7, AQP2, DDO, COX7A2, SV2A,
METTL17, DAB2, PAN2, CHTOP, PIH1D1, KCNK5, LORICRIN, PPIEL, ABCD4, HAND2-AS1, RAB32, SRSF5, APBB3, PDHA1, NOD1, CHAT, BNIP3L, GOLGA6A, FAR2, RRH, EMC7, CIDEA, FHOD1, TWIST1, TOX,
GYPC, PRRX1, TFDP2, UBE2I, C1orf21, LAD1, DIDO1, SRSF7, PRCC, NELFE, KRT1, DSG1, UQCRQ, RBMS1, PDZRN3, USP15, DCTN2, CALU, KLK7, H1-0, ESRP2, PLCG1, MTCL2, ELP5, FGFR1,
HELLS, ATP5PF, ADAM20, SIGLEC6, BTF3P11, CSNK1A1, SLC39A1, RAB25, HDAC3, PSMD7, CST6, TARBP2, STAB1, EOLA1, HOXA2, ZNF532, DYNC2H1, CA11, LINC00115, SCNM1, KRT76, PEX7, CEP350, CEL, POGLUT1,
RPL10, PRKD3, UBE2D2, GUK1, ZSCAN32, PHC1, SF3B5, CRTC1, MCM2, DSC1, SCAND2P, PEX13, PTOV1, SEMA6D, CHI3L1, ZNF345, TTC17, ACTR5, ANXA13, CTSK, ENGASE, KRT10, DNAJC9, PCNX2, ZSWIM1,
NPLOC4, ETV7, MUS81, TYRP1, NSUN5P1, NTAN1, MCRS1, TTYH1, EMILIN1, DCAF8, EGLN3, METTL13, CCHCR1, LHCGR, RGS1, IL6R, CFL1, FOXK2, ABI2, PSMA6, UCK2, RER1, YIF1A, PRIM1, LYVE1,
UQCRFS1, SLC27A6, PIK3C2B, EFEMP2, TMEM204, MRPL42, MRPL9, CHD1L, ZC4H2, APOBEC1, PLA2G12A, ABCD2, DR1, COX7B, PTK7, PARP11, RASA4, TAS2R14, PNLIPRP2, GBX1, DYRK4, PTGER3, REXO2, KIR2DS4, APBB1,
RPL19, TM4SF4, NME7, TRAT1, ADAMDEC1, HOXC5, GAL, TBCE, IFNA21, RNF7, KLHDC8A, WDR45B, RGL2, MRPS15, FGF2, MRPL58, OSGEP, COQ6, MIS12, GRHPR, CDSN, TPCN1, ELOB, METTL22, PRKCQ,
ITGAV, YIF1B, MRPS30, AURKAIP1, LYPLA1, MTX2, NEK7, GPATCH4, PCDHB1
